LJP008 A549 24H-(-)-JQ1-0.12
Homo sapiens, Enrichr library LINCS L1000 Chem Pert

Set type: genes differentially expressed after treatment with a drug or compound
Resource: https://clue.io/

Up-regulated or higher (8):
ASPN, BLNK, COMP, CST6, LMO3, NPRL2, SERPINF1, TRAF5

Down-regulated or lower (5):
SLC7A11, ITGA6, ADRB2, CYBA, HOXB7
